Organism: Homo sapiens
Source: Harmonizome dataset Carcinogenome Chemical Perturbation Carcinogenicity Signatures
Set type: small molecule perturbation
Association: gene-small molecule perturbation associations by differential expression of gene following small molecule perturbation
Measurement: gene expression by L1000 assay

Increased expression (19):
FKBP14, TIAM1, ABCC5, VAV3, AGR2, FGFR4, DNAJB2, DCUN1D4, AGL, ADGRE5, ANO10, WIF1, VGLL4, SKIC8, IGFBP3, CERK, CCL2, PLA2G4A, HS3ST3A1

Decreased expression (11):
NUP85, GRN, TES, TIMP1, CSRP1, NPDC1, PTK2, NLRP4, MRPL58, ARMC7, LLGL2

Gene set: CRCGN015_MCF10A.TP53.M_24H:G03
nifedipine 11.22 um perturbation at 24 h in MCF10A.TP53.M (Carcinogenome)
